Organism: Homo sapiens
Source: Enrichr library LINCS L1000 Chem Pert
Set type: genes differentially expressed after treatment with a drug or compound
Resource: https://clue.io/

Up-regulated or higher (109):
- A2M (alpha-2-macroglobulin)
- AHSG (alpha 2-HS glycoprotein)
- AKAP13 (A-kinase anchoring protein 13)
- ALB (albumin)
- APOA2 (apolipoprotein A2)
- APOB (apolipoprotein B)
- ARHGEF2 (Rho/Rac guanine nucleotide exchange factor 2)
- ATF3 (activating transcription factor 3)
- BIRC3 (baculoviral IAP repeat containing 3)
- BMP2 (bone morphogenetic protein 2)
- CBLB (Cbl proto-oncogene B)
- CCL20 (C-C motif chemokine ligand 20)
- CCNL1 (cyclin L1)
- CD74 (CD74 molecule)
- CDKN1A (cyclin dependent kinase inhibitor 1A)
- CEBPG (CCAAT enhancer binding protein gamma)
- CES1 (carboxylesterase 1)
- CFB (complement factor B)
- CPB1 (carboxypeptidase B1)
- CTH (cystathionine gamma-lyase)
- CXCL2 (C-X-C motif chemokine ligand 2)
- CXCL8 (C-X-C motif chemokine ligand 8)
- CYTH1 (cytohesin 1)
- DDIT3 (DNA damage inducible transcript 3)
- DLX2 (distal-less homeobox 2)
- DSP (desmoplakin)
- DYRK3 (dual specificity tyrosine phosphorylation regulated kinase 3)
- E2F2 (E2F transcription factor 2)
- EIF1 (eukaryotic translation initiation factor 1)
- ENC1 (ectodermal-neural cortex 1)
- FASTKD5 (FASTK mitochondrial RNA regulator 5)
- FOS (Fos proto-oncogene, AP-1 transcription factor subunit)
- FOSB (FosB proto-oncogene, AP-1 transcription factor subunit)
- GABARAPL1 (GABA type A receptor associated protein like 1)
- GADD45B (growth arrest and DNA damage inducible beta)
- GATA3 (GATA binding protein 3)
- GNAS (GNAS complex locus)
- GOLGA8A (golgin A8 family member A)
- GPM6B (glycoprotein M6B)
- GSDME (gasdermin E)
- H1-2 (H1.2 linker histone, cluster member)
- HACD1 (3-hydroxyacyl-CoA dehydratase 1)
- HNRNPD (heterogeneous nuclear ribonucleoprotein D)
- HOMER2 (homer scaffold protein 2)
- HSPA1A (heat shock protein family A (Hsp70) member 1A)
- IER3 (immediate early response 3)
- IER5 (immediate early response 5)
- IFI27 (interferon alpha inducible protein 27)
- IFRD1 (interferon related developmental regulator 1)
- IGF2BP3 (insulin like growth factor 2 mRNA binding protein 3)
- IGKC (immunoglobulin kappa constant)
- IGKV4-1 (immunoglobulin kappa variable 4-1)
- IRF9 (interferon regulatory factor 9)
- ITGA6 (integrin subunit alpha 6)
- JAG1 (jagged canonical Notch ligand 1)
- JUN (Jun proto-oncogene, AP-1 transcription factor subunit)
- JUND (JunD proto-oncogene, AP-1 transcription factor subunit)
- KCNK1 (potassium two pore domain channel subfamily K member 1)
- KLF6 (KLF transcription factor 6)
- KLF9 (KLF transcription factor 9)
- KLHL24 (kelch like family member 24)
- KRT17 (keratin 17)
- KRT18 (keratin 18)
- LCN2 (lipocalin 2)
- LYZ (lysozyme)
- MAFF (MAF bZIP transcription factor F)
- MAP1LC3B (microtubule associated protein 1 light chain 3 beta)
- MAPKAPK5 (MAPK activated protein kinase 5)
- NFKBIA (NFKB inhibitor alpha)
- NR1H2 (nuclear receptor subfamily 1 group H member 2)
- NR4A2 (nuclear receptor subfamily 4 group A member 2)
- NRIP1 (nuclear receptor interacting protein 1)
- OPTN (optineurin)
- ORM1 (orosomucoid 1)
- OSER1 (oxidative stress responsive serine rich 1)
- OXSR1 (oxidative stress responsive kinase 1)
- PECR (peroxisomal trans-2-enoyl-CoA reductase)
- PER1 (period circadian regulator 1)
- PGC (progastricsin)
- PHIP (PHIP subunit of CUL4-Ring ligase complex)
- PKD1P1 (polycystin 1, transient receptor potential channel interacting pseudogene 1)
- PPP1R15A (protein phosphatase 1 regulatory subunit 15A)
- PRKCI (protein kinase C iota)
- PRNP (prion protein (Kanno blood group))
- RB1CC1 (RB1 inducible coiled-coil 1)
- RBP4 (retinol binding protein 4)
- RSRC2 (arginine and serine rich coiled-coil 2)
- SAT1 (spermidine/spermine N1-acetyltransferase 1)
- SERPINA1 (serpin family A member 1)
- SERPINA3 (serpin family A member 3)
- SIK3 (SIK family kinase 3)
- SIRT3 (sirtuin 3)
- SOD2 (superoxide dismutase 2)
- SOX9 (SRY-box transcription factor 9)
- SQSTM1 (sequestosome 1)
- SST (somatostatin)
- SYBU (syntabulin)
- TF (transferrin)
- TIPARP (TCDD inducible poly(ADP-ribose) polymerase)
- TNFAIP3 (TNF alpha induced protein 3)
- TNFSF10 (TNF superfamily member 10)
- TUBB2A (tubulin beta 2A class IIa)
- USP36 (ubiquitin specific peptidase 36)
- VNN1 (vanin 1)
- XIST (X inactive specific transcript)
- ZC3H12A (zinc finger CCCH-type containing 12A)
- ZNF281 (zinc finger protein 281)
- ZNF331 (zinc finger protein 331)
- ZNF91 (zinc finger protein 91)

Down-regulated or lower (100):
ABHD10, ACAT1, ADIRF, ALCAM, ALDH1A3, BASP1, BIN1, BIRC5, BNIP3, CASP2, CAV1, CCNA2, CD24, CDK1, CEACAM5, COA3, COTL1, CPNE3, CREG1, CRTAP, CX3CR1, CXCL12, CYBA, DDX3Y, DLD,
DLGAP5, DUSP4, DUSP6, DYNLT3, EBP, ECI2, EEF1A2, EFEMP1, EIF1AY, EMP2, ERI2, FABP5, GNG11, H4C3, HILPDA, HMMR, HOPX, HPGD, HS3ST1, ICMT, ITGB1BP1, KDELR2, LOXL1, LPCAT1, MAD2L1,
MAL, MALL, MCTS1, MRPS16, MRPS33, MYCBP, MYOF, NAT1, NETO2, NIPSNAP1, NQO1, NR2F2, NRP1, PAICS, PBK, PCCB, PCGF2, PCLAF, PGRMC1, POLE2, PRDX2, PRDX3, PSAT1, PXDN, RBX1,
RGS2, RPS4Y1, RRM2, SCD, SCP2, SERPINB3, SERPINE2, SLC16A3, SLC35F2, STMN1, TCN1, TFF3, TMEM14A, TMEM45A, TMEM97, TMX1, TOP2A, TSPAN6, TST, TUSC3, TYMS, UBE2A, UBE2C, XPO7, ZNF185

Set: LJP007 PC3 24H-NVP-BGT226-10
